Organism: Homo sapiens
Source: Harmonizome dataset Tahoe Therapeutics Tahoe 100M Perturbation Atlas
Set type: drug perturbation
Association: gene-drug perturbation associations by differential expression of gene following drug perturbation
Measurement: gene expression by RNA-seq

Increased expression (100):
- ZMYND8 (zinc finger MYND-type containing 8)
- TMSB10 (thymosin beta 10)
- BIRC3 (baculoviral IAP repeat containing 3)
- ANKRD28 (ankyrin repeat domain 28)
- SMYD3 (SET and MYND domain containing 3)
- FKBP5 (FKBP prolyl isomerase 5)
- ESYT2 (extended synaptotagmin 2)
- ZBTB38 (zinc finger and BTB domain containing 38)
- AKAP12 (A-kinase anchoring protein 12)
- IGF2BP2 (insulin like growth factor 2 mRNA binding protein 2)
- POTEF (POTE ankyrin domain family member F)
- EFNA5 (ephrin A5)
- ZFHX3 (zinc finger homeobox 3)
- PER1 (period circadian regulator 1)
- PABPC1 (poly(A) binding protein cytoplasmic 1)
- TXNIP (thioredoxin interacting protein)
- CKAP5 (cytoskeleton associated protein 5)
- YAP1 (Yes1 associated transcriptional regulator)
- CWF19L2 (CWF19 like cell cycle control factor 2)
- WAC (WW domain containing adaptor with coiled-coil)
- TMEM245 (transmembrane protein 245)
- MBNL1 (muscleblind like splicing regulator 1)
- ECT2 (epithelial cell transforming 2)
- PHC3 (polyhomeotic homolog 3)
- SLCO4A1 (solute carrier organic anion transporter family member 4A1)
- ITCH (itchy E3 ubiquitin protein ligase)
- TOP1 (DNA topoisomerase I)
- RPL23 (ribosomal protein L23)
- TGFBR2 (transforming growth factor beta receptor 2)
- TNFAIP3 (TNF alpha induced protein 3)
- RBM39 (RNA binding motif protein 39)
- CLASP1 (cytoplasmic linker associated protein 1)
- LDLRAD3 (low density lipoprotein receptor class A domain containing 3)
- ERRFI1 (ERBB receptor feedback inhibitor 1)
- ATP1A4 (ATPase Na+/K+ transporting subunit alpha 4)
- DIAPH3 (diaphanous related formin 3)
- HOMER2 (homer scaffold protein 2)
- TNPO1 (transportin 1)
- LAMB1 (laminin subunit beta 1)
- GATAD2B (GATA zinc finger domain containing 2B)
- ZBTB16 (zinc finger and BTB domain containing 16)
- H1-0 (H1.0 linker histone)
- NCOA6 (nuclear receptor coactivator 6)
- SREK1 (splicing regulatory glutamic acid and lysine rich protein 1)
- PRKDC (protein kinase, DNA-activated, catalytic subunit)
- USP22 (ubiquitin specific peptidase 22)
- EP400 (E1A binding protein p400)
- TBC1D5 (TBC1 domain family member 5)
- PTPRG (protein tyrosine phosphatase receptor type G)
- PTPN14 (protein tyrosine phosphatase non-receptor type 14)
- CRIM1 (cysteine rich transmembrane BMP regulator 1)
- UBAC2 (UBA domain containing 2)
- RBM33 (RNA binding motif protein 33)
- NUP214 (nucleoporin 214)
- ZNF670 (zinc finger protein 670)
- SPECC1 (sperm antigen with calponin homology and coiled-coil domains 1)
- MKI67 (marker of proliferation Ki-67)
- AKAP13 (A-kinase anchoring protein 13)
- NCOR1 (nuclear receptor corepressor 1)
- BAZ2A (bromodomain adjacent to zinc finger domain 2A)
- TPI1 (triosephosphate isomerase 1)
- IQGAP1 (IQ motif containing GTPase activating protein 1)
- NCKAP1 (NCK associated protein 1)
- OGA (O-GlcNAcase)
- ARIH1 (ariadne RBR E3 ubiquitin protein ligase 1)
- SKIC3 (SKI3 subunit of superkiller complex)
- R3HDM1 (R3H domain containing 1)
- KIAA1958 (KIAA1958)
- RERE (arginine-glutamic acid dipeptide repeats)
- FANCI (FA complementation group I)
- PRPF8 (pre-mRNA processing factor 8)
- CD59 (CD59 molecule (CD59 blood group))
- HNRNPK (heterogeneous nuclear ribonucleoprotein K)
- SETD5 (SET domain containing 5)
- PHF21A (PHD finger protein 21A)
- CEP250 (centrosomal protein 250)
- GSK3B (glycogen synthase kinase 3 beta)
- XPO6 (exportin 6)
- CRTAP (cartilage associated protein)
- NAP1L1 (nucleosome assembly protein 1 like 1)
- USP34 (ubiquitin specific peptidase 34)
- FBXL17 (F-box and leucine rich repeat protein 17)
- ARID1A (AT-rich interaction domain 1A)
- FNDC3B (fibronectin type III domain containing 3B)
- MYOF (myoferlin)
- TLK1 (tousled like kinase 1)
- DPYD (dihydropyrimidine dehydrogenase)
- SEPTIN2 (septin 2)
- ATXN2L (ataxin 2 like)
- CNOT4 (CCR4-NOT transcription complex subunit 4)
- AGTPBP1 (ATP/GTP binding carboxypeptidase 1)
- TBC1D8 (TBC1 domain family member 8)
- HSPD1 (heat shock protein family D (Hsp60) member 1)
- RPL32 (ribosomal protein L32)
- FMNL2 (formin like 2)
- COG5 (component of oligomeric golgi complex 5)
- AP3B1 (adaptor related protein complex 3 subunit beta 1)
- KLF9 (KLF transcription factor 9)
- WDR36 (WD repeat domain 36)
- XRN2 (5'-3' exoribonuclease 2)

Decreased expression (100):
HSP90B1, IGFBP3, PLOD2, RIGI, ZC3HAV1, INTS6, HSPA5, KCNMA1, HMGA2, ZSWIM6, ITGA2, ATXN1, TPT1, MACF1, ITGB1, CD44, PTMA, ASPH, NT5E, SDC4, SERPINE2, PBX3, LRRFIP1, SQSTM1, IGF2,
NDRG1, NAV2, SVIL, ARHGEF28, CD55, PCED1B, ERC2, SLC38A2, MAP3K5, SEMA3A, ACTN1, PCCA, SEMA4B, COL5A1, DST, SLC25A37, PYGL, PRG2, PMEPA1, SIPA1L3, GAPDH, HLA-C, AGAP1, ANO6, RABGEF1,
FER, BHLHE40, MICAL2, DTNA, ATG7, RTN3, FLNB, CAVIN1, BMPR2, PNRC1, VIM, SPATS2L, BTG1, CDKAL1, GNAS, IGF2BP3, RPS6KA2, SEMA3C, BICD1, SH3KBP1, EIF1, EGR1, KTN1, FN1, TPM4,
GLS2, HDAC9, PCNX4, IER3, S100A10, ZEB1, AK1, ERCC6L2, RAD51B, APPBP2, COPB1, GPC5, FNDC3A, AHR, SCD, PRR16, BNIP3L, ATM, FOXO3, CDH4, NFKBIZ, HNRNPU, HSP90AA1, CALM1, ZBTB20

Set: Budesonide_SW 1271
Budesonide perturbation in SW 1271 cell line (Tahoe Therapeutics)
